Organism: Homo sapiens
Source: Harmonizome dataset Tahoe Therapeutics Tahoe 100M Perturbation Atlas
Set type: drug perturbation
Association: gene-drug perturbation associations by differential expression of gene following drug perturbation
Measurement: gene expression by RNA-seq

Increased expression (100):
- SOD2 (superoxide dismutase 2)
- MYH9 (myosin heavy chain 9)
- IGFN1 (immunoglobulin like and fibronectin type III domain containing 1)
- COL6A3 (collagen type VI alpha 3 chain)
- FRMD4A (FERM domain containing 4A)
- FN1 (fibronectin 1)
- LDHA (lactate dehydrogenase A)
- NAV2 (neuron navigator 2)
- DCBLD2 (discoidin, CUB and LCCL domain containing 2)
- SPTBN1 (spectrin beta, non-erythrocytic 1)
- EEF2 (eukaryotic translation elongation factor 2)
- SMAD3 (SMAD family member 3)
- TRIO (trio Rho guanine nucleotide exchange factor)
- FLNA (filamin A)
- RPL3 (ribosomal protein L3)
- THBS1 (thrombospondin 1)
- TNIP1 (TNFAIP3 interacting protein 1)
- HNRNPA2B1 (heterogeneous nuclear ribonucleoprotein A2/B1)
- AHNAK (AHNAK nucleoprotein)
- C3 (complement C3)
- PARP14 (poly(ADP-ribose) polymerase family member 14)
- ICAM1 (intercellular adhesion molecule 1)
- MSN (moesin)
- APP (amyloid beta precursor protein)
- CEP250 (centrosomal protein 250)
- TUBB (tubulin beta class I)
- FLNB (filamin B)
- MLPH (melanophilin)
- P4HA2 (prolyl 4-hydroxylase subunit alpha 2)
- STAT1 (signal transducer and activator of transcription 1)
- APLP2 (amyloid beta precursor like protein 2)
- TNS3 (tensin 3)
- MYOF (myoferlin)
- MACF1 (microtubule actin crosslinking factor 1)
- OGA (O-GlcNAcase)
- EEF1A1 (eukaryotic translation elongation factor 1 alpha 1)
- FAM20C (FAM20C golgi associated secretory pathway kinase)
- ZMIZ1 (zinc finger MIZ-type containing 1)
- ANLN (anillin, actin binding protein)
- PAPPA (pappalysin 1)
- OPTN (optineurin)
- SERPINE1 (serpin family E member 1)
- TPM4 (tropomyosin 4)
- MKI67 (marker of proliferation Ki-67)
- ACTN1 (actinin alpha 1)
- USP9X (ubiquitin specific peptidase 9 X-linked)
- CSDE1 (cold shock domain containing E1)
- HIVEP2 (HIVEP zinc finger 2)
- RIGI (RNA sensor RIG-I)
- RNF213 (ring finger protein 213)
- DST (dystonin)
- CRIM1 (cysteine rich transmembrane BMP regulator 1)
- DDX3X (DEAD-box helicase 3 X-linked)
- UTRN (utrophin)
- PHLDB2 (pleckstrin homology like domain family B member 2)
- PLEC (plectin)
- SFTPA2 (surfactant protein A2)
- IGF2R (insulin like growth factor 2 receptor)
- MCL1 (MCL1 apoptosis regulator, BCL2 family member)
- CD59 (CD59 molecule (CD59 blood group))
- ABCA1 (ATP binding cassette subfamily A member 1)
- HSP90AB1 (heat shock protein 90 alpha family class B member 1)
- ERO1A (endoplasmic reticulum oxidoreductase 1 alpha)
- CENPF (centromere protein F)
- DDX17 (DEAD-box helicase 17)
- MICAL2 (microtubule associated monooxygenase, calponin and LIM domain containing 2)
- COL1A2 (collagen type I alpha 2 chain)
- EIF2AK2 (eukaryotic translation initiation factor 2 alpha kinase 2)
- ADAR (adenosine deaminase RNA specific)
- TCP1 (t-complex 1)
- NAV1 (neuron navigator 1)
- EIF4G2 (eukaryotic translation initiation factor 4 gamma 2)
- RPS4X (ribosomal protein S4 X-linked)
- ELL2 (elongation factor for RNA polymerase II 2)
- YWHAQ (tyrosine 3-monooxygenase/tryptophan 5-monooxygenase activation protein theta)
- CDK17 (cyclin dependent kinase 17)
- GSK3B (glycogen synthase kinase 3 beta)
- PPP6R3 (protein phosphatase 6 regulatory subunit 3)
- CUL4B (cullin 4B)
- SERINC1 (serine incorporator 1)
- LOXL2 (lysyl oxidase like 2)
- CXCL8 (C-X-C motif chemokine ligand 8)
- FNIP1 (folliculin interacting protein 1)
- CTSB (cathepsin B)
- KDM3A (lysine demethylase 3A)
- NEDD4L (NEDD4 like E3 ubiquitin protein ligase)
- WDR1 (WD repeat domain 1)
- HNRNPA1 (heterogeneous nuclear ribonucleoprotein A1)
- HSPA8 (heat shock protein family A (Hsp70) member 8)
- IQGAP1 (IQ motif containing GTPase activating protein 1)
- BIRC3 (baculoviral IAP repeat containing 3)
- VEGFA (vascular endothelial growth factor A)
- PRRC2B (proline rich coiled-coil 2B)
- FNDC3B (fibronectin type III domain containing 3B)
- CKAP5 (cytoskeleton associated protein 5)
- ERRFI1 (ERBB receptor feedback inhibitor 1)
- TRIM22 (tripartite motif containing 22)
- UBR4 (ubiquitin protein ligase E3 component n-recognin 4)
- KLF12 (KLF transcription factor 12)
- SDC4 (syndecan 4)

Decreased expression (100):
SPARC, VIM, GAPDH, NDRG1, RPS6, EGR1, TMSB10, PTMA, FTL, HLA-B, RPS8, MT2A, RPL37A, GBE1, UGCG, ACTG1, RBPJ, RPS3, ZNF292, IGFBP3, HMGA1, RPS12, RPL9, GNAS, P4HA1,
SCD, B2M, RABGEF1, RPL12, TAPBP, RPL26, RPLP1, PRRC2C, RPS19, AKAP12, RPL35A, ZFP36L1, EEF1G, N4BP2L2, ZSWIM6, SEPTIN7, IER3, RACK1, NFAT5, RPL23, PFKFB4, RPS24, ANKRD28, RPL19, TIMP2,
P4HB, GPC6, SDK1, BNIP3, CDKAL1, ZCCHC7, CTSD, CIRSR, GPBP1, SLC2A3, KDM4C, NAP1L1, RPS27A, RPL36A, PABPC1, RPL5, AKAP9, GOLGA4, WSB1, TTC3, ZMYND8, ATF4, COL1A1, ATRX, RPL36,
RPL32, TMBIM6, PPIG, S100A9, GPRC5A, FAM162A, KMT2E, SMAP1, NF1, JMJD1C, MED13, RPS29, MATR3, RNF24, RPLP0, MBD5, KDM5B, STC1, PIAS1, ANKS1B, ZMYM4, LOC102724023, PNRC1, ZBTB20, RPS14

Gene list: Arbutin_SNU-423
Arbutin perturbation in SNU-423 cell line (Tahoe Therapeutics)
